Organism: Homo sapiens
Source: Harmonizome dataset NIBR DRUG-seq U2OS MoA Box Gene Expression Profiles
Set type: drug perturbation
Association: gene-drug perturbation associations by differential expression of gene following drug perturbation
Measurement: gene expression by RNA-seq

Increased expression (27):
- RPL31 (ribosomal protein L31)
- CCND2 (cyclin D2)
- CLPTM1L (CLPTM1 like)
- CRYAB (crystallin alpha B)
- MXD4 (MAX dimerization protein 4)
- IFI27L2 (interferon alpha inducible protein 27 like 2)
- COX7C (cytochrome c oxidase subunit 7C)
- NNMT (nicotinamide N-methyltransferase)
- APRT (adenine phosphoribosyltransferase)
- HRNR (hornerin)
- KRT17 (keratin 17)
- TMSB10 (thymosin beta 10)
- RPL19 (ribosomal protein L19)
- RPL15 (ribosomal protein L15)
- CHPF (chondroitin polymerizing factor)
- CHMP2A (charged multivesicular body protein 2A)
- SERF2 (small EDRK-rich factor 2)
- MAGED2 (MAGE family member D2)
- C19orf33 (chromosome 19 open reading frame 33)
- PFDN5 (prefoldin subunit 5)
- TNNT1 (troponin T1, slow skeletal type)
- ZNHIT1 (zinc finger HIT-type containing 1)
- DNPEP (aspartyl aminopeptidase)
- MSRB2 (methionine sulfoxide reductase B2)
- RPSA (ribosomal protein SA)
- SERPINE1 (serpin family E member 1)
- NBDY (negative regulator of P-body association)

Decreased expression (50):
- BIRC5 (baculoviral IAP repeat containing 5)
- CENPM (centromere protein M)
- DHRS2 (dehydrogenase/reductase 2)
- CDC20 (cell division cycle 20)
- DTYMK (deoxythymidylate kinase)
- RRM2 (ribonucleotide reductase regulatory subunit M2)
- UBE2C (ubiquitin conjugating enzyme E2 C)
- CDKN3 (cyclin dependent kinase inhibitor 3)
- TACC3 (transforming acidic coiled-coil containing protein 3)
- TK1 (thymidine kinase 1)
- KIF2C (kinesin family member 2C)
- TFDP1 (transcription factor Dp-1)
- SUV39H1 (SUV39H1 histone lysine methyltransferase)
- TROAP (trophinin associated protein)
- TUBB4B (tubulin beta 4B class IVb)
- MKI67 (marker of proliferation Ki-67)
- CENPF (centromere protein F)
- PLK1 (polo like kinase 1)
- MCM7 (minichromosome maintenance complex component 7)
- HSPA1A (heat shock protein family A (Hsp70) member 1A)
- TUBA1B (tubulin alpha 1b)
- APOLD1 (apolipoprotein L domain containing 1)
- AURKB (aurora kinase B)
- TUBB (tubulin beta class I)
- GINS2 (GINS complex subunit 2)
- KIFC1 (kinesin family member C1)
- TRIM28 (tripartite motif containing 28)
- EWSR1 (EWS RNA binding protein 1)
- MYBL2 (MYB proto-oncogene like 2)
- ZWINT (ZW10 interacting kinetochore protein)
- FLOT1 (flotillin 1)
- RNPS1 (RNA binding protein with serine rich domain 1)
- HIRIP3 (HIRA interacting protein 3)
- LRPAP1 (LDL receptor related protein associated protein 1)
- PSRC1 (proline and serine rich coiled-coil 1)
- SNRPB (small nuclear ribonucleoprotein polypeptides B and B1)
- KIF4A (kinesin family member 4A)
- NECAP2 (NECAP endocytosis associated 2)
- PCLAF (PCNA clamp associated factor)
- CDCA8 (cell division cycle associated 8)
- POC1A (POC1 centriolar protein A)
- NCAPD2 (non-SMC condensin I complex subunit D2)
- CDCA3 (cell division cycle associated 3)
- COMMD4 (COMM domain containing 4)
- SIVA1 (SIVA1 apoptosis inducing factor)
- PTBP1 (polypyrimidine tract binding protein 1)
- YWHAE (tyrosine 3-monooxygenase/tryptophan 5-monooxygenase activation protein epsilon)
- AURKA (aurora kinase A)
- RBM28 (RNA binding motif protein 28)
- CKAP5 (cytoskeleton associated protein 5)

Gene list: BB-86-UL91_1uM
Dose=1uM, 2-(5-(3,8-diazabicyclo[3.2.1]octane-3-carbonyl)pyridin-2-ylamino)-7-cyclopentyl-N,N-dimethyl-7H-pyrrolo[2,3-d]pyrimidine-6-carboxamide, CDK4 Inhibitors targeting CDK4 (Novartis, 53378674)
Link: https://pubchem.ncbi.nlm.nih.gov/compound/53378674
